Set: Fgfr1 activemutant mouse GSE3260 sample 1852
Species: Mus musculus
Database: Enrichr library Gene Perturbations from GEO
Study: GSE3260
Set type: genes differentially expressed after knockdown, knockout, mutation or overexpression of the named gene
Resource: http://www.ncbi.nlm.nih.gov/geo/

Up-regulated or higher (229):
Abhd5, Acads, Aco2, Actb, Actr2, Actr3, Adipoq, Adissp, Ahcyl1, Alas1, Amd2, Ank, Anxa11, Anxa6, Arfgap2, Arhgdia, Arhgef7, Arpc2, Arpc3, Atf4, Atf5, Atp5f1c, Atp5mj, Atp5mk, Atp6v0b,
Aurkaip1, Bcat2, Bhlhe40, C1qtnf12, Cab39, Calm2, Capn1, Cct5, Cd24a, Cd74, Cdc42se1, Cebpb, Cfd, Cfl1, Ciao2a, Comt, Coq9, Cox7c, Crat, Csn1s1, Csn2, Csn3, Dbi, Ddhd2, Ddx3x,
Dgat1, Dmpk, Dnaja1, Dusp1, Dusp6, Dynll1, Echs1, Eef1a1, Egr2, Eif3m, Eln, Elovl5, Elovl6, Erh, Errfi1, Fam98a, Fasn, Fdps, Fth1, Furin, G0s2, G6pdx, Gabarap, Galnt2, Gapdh,
Gas6, Gdi1, Ghitm, Glycam1, Gm11847, GM19286, Gm5643, Gm6570, Gnai2, Gnb2, Gpd1, Gpd2, Gsn, Gspt1, Gstp1, Gtf2f2, Gtf2i, H2-K2, H2ac6, Hba-a1, Hbb-b1, Hint1, Hk2, Hnrnpm, Hp,
Hsd11b1, Hsp90aa1, Hspa5, Hspe1, Hsph1, Id2, Idi1, Ier3, Igfbp6, Igkv6-23, Il4ra, Jund, Kcnn4, Krt8, Lalba, Laptm4a, Laptm5, Ldha, Lep, Lgals9, LOC100048884, Lrg1, Ltf, Mapk6, MARC2,
Mark2, Mcl1, Mid1ip1, Mknk2, Mlf2, Mrap, Mrps34, Mt1, Mtv43, Myh9, Nabp1, Ndufa13, Ndufb3, Ndufb6, Ndufb8, Ndufb9, Ndufc1, Ndufs1, Ndufs2, Ndufv2, Nfib, Nfic, Nfix, Nhp2, Oaz1-ps,
Park7, Pcbp1, Pcx, Pdha1, Pdhb, Pex6, Pfkl, Pgd, Pgls, Phyh, Pkm, Plet1, Plin2, Pmm1, Pnp, Pnpla2, Pold2, Polr2l, Pomp, Ppp2r5a, Ppp4c, Prdx3, Prkaca, Psma6, Psmb2,
Psmc6, Psme3, Ptms, Ptpn1, Pmp22, Rabac1, Ran, Rpl19, Rpl23a, Rpl27a, Rpl37, Rps10, Rps19, Rps6, Rps6ka4, S100a6, Scd1, Scd2, Sdhb, Sdhc, Sec13, Sec31a, Sec61a1, Serinc3, Serpinf1,
Serpinh1, Sf3a2, Skp1, Slc25a1, Slc25a4, Slc2a4, Sod1, Sqle, Srebf1, Ssr3, Ssrp1, Me1, Timp2, Tiparp, Tkt, Tmed9, Tmem176a, Top1, Tspo, Tuba1c, Tubb2a, Tubb5, Txn1, Txnl4a, Ugdh,
Wbp11, Xbp1, Ybx1, Ywhaz

Down-regulated or lower (371):
Chchd3, Eif4a1, Uqcc1, Tmsb10, Mrpl27, Higd2a, Ypel3, Ctsl, Zranb2, Mlycd, Myh4, Bcl6, Dcn, Tsc22d1, Stmp1, Ccnl2, Tax1bp1, Pgrmc1, Taf9-ps, AW549877, Etfb, Lrp1, Cox6c, Csad, Nfkb1,
Romo1, Dpep1, Pxmp2, Crip1, Mfge8, H3c14, Eif4a2, Rasd1, Zcrb1, Ube2r2, Rnf145, GM19491, Lipe, Psmd1, Ginm1, Akirin2, Rnaset2a, Gpx4, Dock9, Mcee, Aldh2, Cd59a, Cyp2e1, Sfxn1, H2az1,
Ivns1abp, AW112010, Lyz2, Fyttd1, Spg21, Chchd10, Cdo1, Stt3b, Ly6e, Col5a2, Srsf2, Hmgn1, Angptl4, Tsen34, Tmem205, Pdk4, Nek7, Cox7b, Uqcr10, Svil, Lpp, Pepd, Ywhag, Rpl22l1, Bnip3l,
Hsdl2, Ndufs3, Polr2m, Hspd1, Itm2a, Ppp1cb, Ubl3, Tpi1, Slc1a5, Atp5po, Lum, Sucla2, Fnta, Sumo3, Pdcd4, Atxn10, Rps26, Pgm2, Ak2, Rps11, Rps15a, Cycs, Evi2a, Ptp4a1, Asns,
Col6a1, Cox7a1, Cox6a1, Gnas, Vps35, Sult1a1, Slc25a20, Rnase4, Cs, Itih5, Rsph3b, H2-T11-ps, Mpc2, Acta2, Ltbp4, Selenof, Ephx2, Lgals1, Srp14, Psmd11, Kctd12, Aoc3, Reep5, Apcdd1, Idh3g,
Sumo1, Paip2, Id3, Steep1, Ifi27, Bgn, Csde1, Cavin3, Ndufs6, Cript, Gstm1, Nnmt, Gnai1, Sun2, Slc12a2, Cpt1a, Glrx3, Glmp, Enpep, Col6a2, Rps28, Sptbn1, Col4a2, Rps27a, Psma3,
Egln1, Cd164, Psmb1, Ewsr1, Ndufv3, Grn, Cpsf3, Cyp4b1, Mgst3, Tmem123, Fbn1, Gm10221, H19, Ndfip1, Prxl2a, Atp5pf, Micos10, Srsf11, Ech1, Sypl1, Dhrs7b, Rbp4, Tspan4, Hadh, Hdlbp,
Ndufa3, Ugt1a10, Wfdc21, Fn1, Folr2, Tmem119, Rpl36, Tyrobp, Eng, Tpgs2, Fabp3, Chd4, Gabarapl1, Mrpl30, Ctla2a, Rnf181, Cct4, Abcd2, H2bc4, Nedd4, Tmod3, Vnn1, Fabp4, Tmem250, Dscaml1,
Zwint, Rab9, Gng5, Atp6v1g1, Rps27rt, Mcrip1, Plac8, Suclg1, Atp5f1e, Jtb, S100a13, Mpp1, C4a, Zfand6, Mup3, Myl1, Fndc1, Dnm1, Rtraf, S100a11, Gsk3a, Mrpl18, Gbp7, Clic4, Apoc1,
Trim27, Igsf10, Gdpd3, Rarres2, Ncoa4-ps, Rac1, Ap1m1, Etfdh, Plpp3, Hibadh, Sgk1, Cd68, Ces1d, Il10rb, Gm3724, Sesn1, Mfap5, Tprg1l, Fkbp9, Vkorc1, Eci2, Gpi1, H1f0, Fmo1, Lamp2,
Oat, Wbp1, Cops9, Copa, Ubr4, Pmpcb, H2-Aa, Fcf1, Tmem59, Naca, Add1, Serpina3n, App, Mapkapk2, Fah, Ddx17, Sidt2, BC004004, Lgals3bp, Dstn, Isca1, H2-Q7, Adipor2, Retn, Marchf6,
Gns, Atp2a1, Acadm, Isoc1, Slc3a2, Bltp2, Tmem43, Arl2bp, Ndufa7, Erdr1x, Prnp, Hadhb, Mprip, Itgav, Cd1d2, Ddt, Bud31, Pdgfra, Rbbp7, Arpc1b, Cavin1, Prkar1a, Copb2, Cd14, Dnaja3,
Eif2s3x, Ifi27l2a, Itgb1, Nisch, Selenot, Angptl2, Idh3a, Rab7, Hdhd2, Dld, Acaa2, Atp6v1d, Ppic, Plekhb2, Lpl, Sprr1b, Rpl37a, Abca1, Glud1, Col4a1, Arxes2, Lamtor5, H2-Ab1, Tmem70, Col3a1,
Rps17, Art3, Crtap, Sh3bgrl, Dhrs7, Cpne3, Hif1a, Ly6a, Coa3, Ptp4a2, Ubl5, Hsd17b11, Vps29, Ift88, Islr, Cmbl, Morf4l1, Slc30a3, Cox7a2, Acsl1, Cd1d1, Eid1, Uqcr11, Hmgcl, Rragc,
Sncg, Dennd5a, Itm2c, B2m, Bckdhb, Cidec, Tmem176b, Dynlrb1, Mgst1, Apoe, Timm13, Ndufa5, Ucp1, Tnxb, Emp1, Aplp2, Clmb, Atp5if1, Atp1b3, Matr3, Postn
